Organism: Homo sapiens
Source: Enrichr library LINCS L1000 Chem Pert
Set type: genes differentially expressed after treatment with a drug or compound
Resource: https://clue.io/

Up-regulated or higher (33):
CHD3 EPB41L2 DAXX AIMP2 EPOR TLCD3A HADHA OGFOD1 CORO1A EIF2B3 BMP10 ATG12 HNRNPH2 ERG ASMT CYP51A1 HLA-DOA PKP3 C1QB SPACA9 DCTN5 ARHGEF15 MIR9-1HG CLDN7 HLA-B
COMT VAV3 ANAPC13 CCHCR1 RPN1 AP3S2 ARIH1 PDE4DIP

Down-regulated or lower (57):
CCL18, MAPKAPK2, PSMC6, BCAR3, PPFIBP2, HUS1, CLN3, ITPK1, CASKIN2, ZSCAN2, AMD1, CDS2, KAZN, NPHP4, PLXNB2, CALU, DTNA, CHMP7, PRDM2, MVB12B, C14orf93, COPS8, FLJ11292, ANKRD12, ACOX1,
EP300, BCL6, TRIM2, DHRS2, IL22RA1, CNOT4, ZNF132, CLIP1, ARPC4, COPS7B, DUSP3, TAF1D, CLTC, GRB10, AXIN1, DLEC1, CDKN1A, CEP97, ANK2, PPIA, ZWILCH, RUVBL1, CALCRL, HAVCR1, FOLH1,
NR4A3, ITGB5, NRP1, BBIP1, ZSCAN18, PAFAH1B3, HFE

Gene list: CPC013 PC3 24H-s1362-10.0
